Organism: Homo sapiens
Source: Enrichr library LINCS L1000 Chem Pert
Set type: genes differentially expressed after treatment with a drug or compound
Resource: https://clue.io/

Up-regulated or higher (25):
PTK2B, CLDN7, GPRASP3, HEY1, BCR, CEP104, FGA, DYRK2, IFNA2, OGFOD1, BUB1, BAHCC1, ELF5, ECEL1, EPHA3, PIGB, CNPY2, FBXW10B, FAM234B, CPNE6, MBNL1, COPZ1, NRG1, FAM149B1, GUCY1A1

Down-regulated or lower (16):
- ACTB (actin beta)
- ADAMTS7 (ADAM metallopeptidase with thrombospondin type 1 motif 7)
- ATF4 (activating transcription factor 4)
- BCL6 (BCL6 transcription repressor)
- CES3 (carboxylesterase 3)
- CNOT4 (CCR4-NOT transcription complex subunit 4)
- DHX9 (DExH-box helicase 9)
- FOLH1 (folate hydrolase 1)
- GPLD1 (glycosylphosphatidylinositol specific phospholipase D1)
- LRRC41 (leucine rich repeat containing 41)
- MELK (maternal embryonic leucine zipper kinase)
- PGGHG (protein-glucosylgalactosylhydroxylysine glucosidase)
- RBM15B (RNA binding motif protein 15B)
- TM9SF3 (transmembrane 9 superfamily member 3)
- TMCO1 (transmembrane and coiled-coil domains 1)
- WASF3 (WASP family member 3)

Gene set: CPC005 MCF7 24H-chelidonine (+)-10.0
